Linc-RAM experiment 201
Mus musculus, LncRNA2Target, expression changes after lncRNA knockdown or overexpression

Genes that go up (786):
1500005C15Rik, 1500015L24Rik, 1700001D01Rik, 1700051K13Rik, 2310022A10Rik, 2310022B05Rik, 2410080I02Rik, 2810429I04Rik, 2900089D17Rik, 4632411P08Rik, 4930412B13Rik, 4930429D17Rik, 4930448H16Rik, 4930461C15Rik, 4930505N22Rik, 5031434C07Rik, 5031439G07Rik, 5430403N17Rik, 6030400A10Rik, 9330104G04Rik, 9530026F06Rik, A630052C17Rik, A730017L22Rik, A930019D19Rik, A930104D05Rik,
Aamp, Aars1, Abcd1, Abce1, Acat2, Acsl3, Acta2, Actb, Actc1, Actg1, Actg2, Actn4, Adamts4, Adamtsl5, Adcyap1r1, Adgra2, Adgrl1, Adissp, Adm2, Adra1b, Agap1, Aip, Albfm1, Aldh1l2, Aldoa,
Anapc11, Ankrd34a, Anxa2, Anxa5, Anxa6, Ap2a1, Ap2a2, Ap2b1, Api5, Areg, Arhgap1, Arhgap31, Arhgap35, Arhgdia, Arhgef11, Arih2, Arl2, Arl6ip6, Arl9, Arpc1b, Asns, Ass1, Atf5, Atg3, Atg4b,
Atp11a, Atp6ap1, Atp6v0c, Atp6v1b2, Atxn2l, Axl, B230206I08Rik, B830042I05Rik, Basp1, Bcar1, Bcorl1, Bgn, Bid, Bltp3a, Bmp1, Bnip3, Bola1, C3, C630004L07Rik, Capg, Carm1, Cars1, Casc3, Casp2, Casp6,
Ccdc141, Ccdc85b, Ccl2, Ccl7, Ccn1, Ccn2, Ccnd2, Ccng1, Cd151, Cd59b, Cdc42bpb, Cdh15, Cdk16, Cdk18, Cdkn1a, Cdr2l, Cebpa, Cfap73, Cfl1, Chchd2, Chek2, Chka, Chmp4b, Chrne, Chst1,
Chst8, Chtf8, Cic, Clip3, Clvs1, Cndp2, Cnn1, Cnn2, Cobl, Col1a1, Col1a2, Col4a1, Col4a2, Cope, Coro1c, Cotl1, Cox5a, Cpeb1os1, Crb2, Crip2, Crlf1, Csrp1, Ct45a, Cth, Ctnna1,
Ctsl, Cyp2c52-ps, Cyp2t4, Cyth4, D430019H16Rik, Dbi, Dbn1, Dcaf8l, Dcakd, Dda1, Ddah1, Des, Dgkk, Dhrs11, Disp1, Dlgap4, Dlst, Dnaaf9, Dnase1, Dnpep, Dock8, Dpm3, Dpyd, Dusp18, Dusp2,
Dusp26, Dvl2, E2f4, E2f8, Ebp, Edf1, Efemp2, Efhd2, Egln1, Egr1, Egr2, Ehbp1l1, Ehd1, Ehd2, Eif3b, Eif3c, Eif3f, Eif4e2, Eif5a, Elk1, Enc1, Endog, Enkd1, Eno2, Entpd6,
Epha3, Epha7, Epn1, Epn2, Erf, Evi2, F3, Fads2, Fads3, Fam171a1, Fbl, Fbxl14, Fbxw5, Fcrlb, Fgf5, Fhip2b, Fkbp1a, Flii, Flna, Flnb, Flnc, Flot2, Fosl1, Foxf2, Foxk2,
Foxs1, Frmd4a, Frmd8, Frs3, Fth1, Gab1, Gadd45g, Galnt13, Gapdh, Gars1, Gas1, Gas2l1, Gba1, Gcnt4, Gcsh, Gdf11, Gfod1, Gga2, Gla, Gldn, Glg1, Glrx5, Gm10177, Gm10576, Gm10912,
Gm11274, Gm11415, Gm11419, Gm11627, Gm11667, Gm11826, Gm12070, Gm12338, Gm12366, Gm12537, Gm12763, Gm12791, Gm12854, Gm13007, Gm13394, Gm13498, Gm13545, Gm13902, Gm13921, Gm14154, Gm14162, Gm15196, Gm15228, Gm15772, Gm15782,
Gm15796, Gm15801, Gm16123, Gm16416, Gm17746, Gm17829, Gm17837, Gm18840, Gm18942, Gm20379, Gm20467, Gm2223, Gm26812, Gm30414, Gm33180, Gm3362, Gm33882, Gm34471, Gm43247, Gm4366, Gm46209, Gm4735, Gm4798, Gm4832, Gm5075,
Gm5692, Gm6166, Gm6365, Gm6578, Gm7252, Gm7336, Gm7392, Gm7444, Gm7565, Gm7638, Gm7928, Gm8100, Gm8210, Gm8292, Gm9701, Gm9830, Gna11, Gon4l, Gpc4, Gpha2, Gpi1, Gpr149, Gpr176, Gpr180, Gpr37,
Gprc5b, Grn, Gucy1a2, Gvin2, Gys1, H19, H1f10, H2ac8, H2bc4, Havcr2, Hcn1, Hdac3, Heatr5a, Helz2, Hey1, Hipk2, Hk2, Hmcn2, Hmg20b, Hmgcr, Hmox1, Hoxb4, Hs1bp3, Hsdl1, Hsf4,
Hsp90aa1, Hspa1b, Hspa5, Hspg2, Huwe1, Iars1, Icam1, Ifitm2, Ifnlr1, Igf2r, Igfbp2, Igfbp7, Igsf8, Iigp1c, Il1rn, Il23a, Impdh1, Inf2, Inhbb, Inppl1, Ipo7, Ipo9, Iqsec1, Islr, Itgb1,
Itgb5, Itpripl1, Jmjd6, Jph2, Jpt1, Kars1, Kat2a, Kat7, Kdm4b, Khdrbs3, Kif1a, Kif26b, Klhl26, Klhl30, Kpnb1, Krt80, L1cam, Lamtor1, Large1, Lasp1, Ldha, Lgals1, Lgals3, Lgr6, Limd2,
Lox, Loxl2, Lpcat3, Lpgat1, Lst1, Ltbr, Macroh2a1, Mad1l1, Maged2, Manbal, Map1a, Map1lc3b, Map2k4, Map3k5, Map4k4, Marc2, Mars1, Marveld1, Mavs, Mcm5, Mcm6, Med15, Med25, Mex3d, Mfhas1,
Mgat1, Mgst1, Mif, Mir133a-1hg, Mir151, Mir29a, Mir301b, Mir6941, Mir6959, Mir7051, Mllt6, Mmp8, Mospd3, Mrc2, Mrpl17, Mrpl23, Mrpl28, Mrpl54, Ms4a4d, Msn, Mtcl3, Mucl3, Mustn1, Mxra7, Myadm,
Mybbp1a, Myl9, Myo1c, Myod1, Myt1l, Naa40, Nab2, Naca, Nagk, Naip2, Napa, Narf, Nars1, Nasp, Nckap1, Ncln, Ncs1, Ndufa1, Ndufa2, Ndufa3, Ndufb8, Ndufs6, Nenf, Nes, Nfkb2,
Niban2, Ninj1, Nle1, Nnmt, Nog, Notch1, Notch3, Npc2, Npr1, Nr2f2, Nxf3, Oat, Ogdh, Ogfr, Olfm1, Or1e34, Or1j15, Or4c105, Or4k35, Or6x1, Orai3, Orc1, Osbp2, Osbpl5, Oser1,
Otub1, Otud6b, P2rx4, Pabpn1, Pcbp1, Pcdh1, Pcdhb14, Pcdhgc3, Pcyt2, Pdcd6, Pde3a, Pdgfa, Pdia4, Pdk1, Pdlim7, Pelo, Pfas, Pfkl, Pfn1, Pgam1, Pgk1, Pgls, Pgp, Phgdh, Piezo1,
Pitpnm1, Pkig, Pkm, Pkp4, Pla2g15, Plaat1, Platr16, Plcb2, Plcb3, Pld3, Plec, Plekhg2, Plk2, Plxna3, Plxnb2, Pnma8b, Pogk, Pold1, Pold2, Polg, Polr2l, Polr3k, Ppp1r14b, Ppp2r5b, Pprc1,
Prdx5, Prelid1, Prkar2a, Prl8a1, Prmt1, Prr16, Prrx2, Prss12, Prss23, Psat1, Pskh1, Psma7, Psmb10, Psmc3, Psmd8, Ptger2, Ptges2, Ptgs2, Ptms, Pvr, Rab32, Rab3gap2, Rack1, Ralb, Rapgef1,
Rapsn, Rbm19, Rbm38, Rccd1, Rela, Rfxap, Rgs17, Rhbdf1, Rhbdf2, Rhou, Rimbp3, Ripk3, Rmnd5b, Rnf157, Rnf187, Rnf213, Rpl10, Rpl13, Rpl18, Rpl19-ps11, Rpl21-ps6, Rpl21-ps9, Rpl32, Rpl34, Rpl35,
Rpl36a, Rpl37, Rpl37a, Rpl38, Rpl41, Rpl5, Rpl7a-ps8, Rpl9-ps6, Rplp0, Rps16, Rps2, Rps2-ps10, Rps27, Rps27-ps1, Rps28, Rps29, Rps3a2, Rps5, Rps6ka2, Rps6kl1, Rpsa-ps10, Rrs1, Rsad2, S100a1, S1pr1,
S1pr3, Samd1, Sap18, Scaf1, Scd1, Scd2, Scyl1, Sdf2l1, Sec13, Seh1l, Selenbp2, Sema6a, Septin8, Serbp1, Serping1, Serpinh1, Sh3glb2, Shc2, Shcbp1l, Sigmar1, Sipa1l2, Sirt7, Slamf1, Slc11a2, Slc12a7,
Slc16a14, Slc16a2, Slc20a1, Slc25a1, Slc25a10, Slc25a39, Slc27a4, Slc29a1, Slc2a6, Slc31a2, Slc39a1, Slc6a8, Slc6a9, Slc7a1, Slc7a5, Slco3a1, Slco4a1, Slit2, Smo, Snd1, Snn, Snora20, Snora62, Sorcs2, Sox5os3,
Spart, Specc1, Spock1, Srebf1, Srsf3-ps, Ss18, Ssbp4, Ssna1, Steap3, Stip1, Stmn2, Stmn4, Sufu, Sulf1, Suv39h1, Suv39h2, Svep1, Syt5, Tacc2, Taf15, Tbc1d9b, Tbcd, Tbx4, Tcn2, Tcte3,
Tdgf1-ps1, Tdrkh, Tfrc, Thbs3, Thsd7a, Timp1, Tlr6, Tm4sf1, Tmed4, Tmem132a, Tmem134, Tmem176a, Tmem176b, Tmem184b, Tmem54, Tmem97, Tmsb10, Tnc, Tnfrsf12a, Tnfsf9, Tnk2, Tom1, Tomm40, Tpi1, Tpm2,
Tpt1, Traf4, Trib3, Trim3, Trim37, Trim47, Trim55, Tsnax, Tspan11, Tti1, Tuba1a, Tuba1b, Tuba1c, Tubb2b, Tubb5, Tubb6, Tubg1, Tubgcp2, Tulp3, Tyro3, Tysnd1, U2af2, Uap1l1, Uba1, Ubap2l,
Ube2l6, Ube2m, Ube2o, Uck2, Unc45a, Ung, Upf1, Uqcrq, Usp10, Vash1, Vat1, Vav2, Vcl, Vopp1, Vps51, Vsig8, Wnt10a, Wnt11, Wnt16, Ywhag, Zc3hav1, Zdhhc5, Zdhhc7, Zfhx3, Zfp593,
Zfp618, Zfp64, Zfp687, Zfp703, Zfp704, Zfp985, Zic2, Zim1, Znfx1, Zrsr2-ps1, Zwint

Genes that go down (754):
1700049J03Rik, 1700071G01Rik, 1700119H24Rik, 1700121C08Rik, 1810010H24Rik, 2700080J24Rik, 2900026A02Rik, 4930466K18Rik, 4930473H19Rik, 4930515G13Rik, 4930557B06Rik, 4930579P08Rik, 5330438I03Rik, 5830408C22Rik, 6030458C11Rik, 6820431F20Rik, 9530003O04Rik, 9530026P05Rik, Abcc5, Abcd2, Ablim1, Acaa1a, Acadm, Acat1, Acp1,
Acp3, Adam19, Adam5, Adamtsl3, Adarb1, Adcy7, Adgra3, Adgrf5, Afap1l2, Ahi1, Ahnak2, Aldh2, Aldh3b1, Alg10, Alg2, Als2cl, Amotl1, Angpt1, Ank, Ank3, Ankrd12, Ankrd44, Ankrd46, Anp32e, Antxr1,
Antxr2, Aoc3, Aopep, Apbb2, Apeh, Aqp1, Arcn1, Arf4os, Arhgap24, Arhgap5, Arhgdib, Arl2bp, Arnt2, Atl2, Atp2b4, Atp5pf, Atxn3, AU023762, Azi2, B130021K23Rik, B230206H07Rik, B230344G16Rik, B3glct, B4galt4, Bace1,
Bach2, Bbs2, BC034090, Bcap29, Bcdin3d, Bhlhe41, Bicc1, Bmf, Bmp4, Bmpr1a, Bnc2, Boc, Btbd7, Btf3, Btf3-ps2, Btnl7-ps, C1qtnf1, C1qtnf3, C2, C5ar2, Cacna2d1, Cacng7, Cadm1, Calcoco1, Calm1,
Calm2, Camsap3, Cap2, Capn6, Capn7, Capzb, Catspere2, Catsperg2, Cav1, Ccdc28a, Ccdc39, Ccnl1, Cct2, Cd200, Cd34, Cd7, Cd84, Cdc50a, Cdh5, Cdhr1, Cdk14, Cdk19, Cenpa, Cenpe, Cep350,
Ces1a, Cggbp1, Chga, Chn2, Chordc1, Chpt1, Cilp, Cimap1a, Cit, Ckap5, Clip1, Clmn, Cln3, Col12a1, Col18a1, Col27a1, Col3a1, Col5a2, Col6a1, Col6a2, Col6a3, Commd8, Copb2, Cox6c, Cp,
Cpne8, Cpvl, Creb3l2, Cryab, Cryl1, Csf1, Csrp2, Ctnnb1, Cul7, Cx3cl1, Cxcl12, Cyld, Cyp1b1, Cyp39a1, Cyp4f14, Cyp4f16, Cyp51, Daam2, Dact2, Dchs1, Ddah2, Ddx17, Ddx3x, Ddx5, Ddx6,
Denr, Deptor, Dhps, Dhrs7l, Dhx58, Dld, Dlgap5, Dnajb6, Dnajc28, Dnm1, Dock7, Dock9, Dpysl3, Drp2, Dst, Dtx3l, Dynap, Dync2h1, Dyrk2, Dysf, Dzip3, Echdc3, Eda, Edil3, Eef2,
Eeig1, Eeig2, Efcab14, Eif4a2, Eif4b, Eif4g2, Eif4h, Elmo1, Emilin1, Emp1, Emp2, Endod1, Enho, Enpp5, Ep300, Epb41l2, Epha1, Epha4, Ephb6, Erp44, Esrrb, Etfrf1, Etnk1, Ets1, Fam20b,
Fat1, Fbln2, Fbxl17, Fbxo32, Fcgrt, Fmo1, Fmo4, Fndc1, Fnta, Foxj3, Foxn3, Foxo3, Foxred2, Frk, Fstl1, Fyttd1, G2e3, Gabpa, Galnt12, Gas6, Gdi2, Ghr, Gja1, Gja3, Glul,
Gm10384, Gm10635, Gm10689, Gm11747, Gm11963, Gm12540, Gm12950, Gm13213, Gm13370, Gm14438, Gm15381, Gm15526, Gm15575, Gm16027, Gm16070, Gm16638, Gm17796, Gm17980, Gm18225, Gm18405, Gm19269, Gm19345, Gm1972, Gm20635, Gm21759,
Gm2270, Gm26885, Gm26925, Gm2822, Gm29036, Gm29674, Gm32391, Gm32899, Gm33424, Gm34006, Gm36401, Gm38811, Gm43403, Gm46123, Gm4651, Gm5401, Gm5893, Gm7609, Gm8127, Gm8603, Gm9826, Gng2, Golga3, Golph3l, Gpr152,
Gpr20, Gpx3, Grb10, Grem1, Gsta3, Gstk1, Gstm4, Gulp1, Gusb, Gxylt1, Gxylt2, H1f1, H2-Q6, H3f3b, H3f5, Henmt1, Herc4, Hmgn3, Hnrnpa1, Hnrnpa2b1, Hnrnpc, Hnrnph1, Hnrnpk, Hook3, Hoxc10,
Hoxc13, Hsd17b11, Hsp90ab1, Htra1, Htra3, Ift46, Igfbp5, Igip, Igkv4-50, Il18rap, Ino80c, Ints6, Ip6k2, Itfg1, Itga7, Itgb3, Itm2b, Ivd, Ivns1abp, Jak1, Kat2b, Kcnh2, Kdm5b, Kidins220, Kif20b,
Kif2c, Kirrel3, Kitl, Klf3, Klf6, Kmt5b, Krr1, Krt14, Krt17, Lama2, Laptm4a, Lars2, Ldhb, Lifr, Lima1, Lims1, Lipa, Lipm, Lman2l, Lmo7, Lnpep, Lonp2, Lpcat2b, Lpin3, Lrif1,
Lrp12, Lrp4, Lrpprc, Lrrc58, Lrrc74b, Ltbp1, Lurap1l, Luzp1, Ly6e, Macf1, Maged1, Man2b1, Map3k2, Marchf7, Marveld2, Matn2, Mbnl1, Mbtps2, Mcu, Me1, Mef2a, Megf10, Meltf, Met, Mettl26,
Micos10, Mier1, Mir3089, Mir342, Mir3473a, Mir34c, Mir466i, Mir5619, Mir6374, Mir6399, Mir693, Mir7052, Mir7647, Mmp2, Morc2a, Morf4l1, Morn5, Mpdu1, Mrfap1, Msln, mt-Co1, mt-Cytb, mt-Nd1, mt-Nd2, mt-Nd4,
mt-Nd5, mt-Nd6, mt-Rnr1, mt-Rnr2, mt-Tp, Mt2, Mtus1, Mxra8, Myl12a, Myl12b, Mylk, Myo1d, Myo6, Mzt1, N4bp1, Nadk2, Nap1l1, Nat8b-ps, Nav2, Ndrg1, Ndrg3, Neat1, Necap1, Nedd4, Nemp1,
Nfib, Nfix, Nhsl1, Nid2, Nin, Nipbl, Nipsnap1, Nipsnap2, Nmbr, Nme-ps1, Nmi, Noazfp, Notch2, Npnt, Npy5r, Nr1d2, Nrp2, Nrros, Nsg1, Nsun3, Nudt21, Nudt4, Nuf2, Nup37, Ociad1,
Odr4, Ogn, Or10am5, Or12k8, Or1n1, Or51s1, Osbpl3, Oxct1, Oxr1, P2rx5, Pabpc1, Parm1, Parp16, Patl2, Pax7, Pccb, Pde6d, Pdhb, Pdk4, Pds5a, Pds5b, Per2, Phip, Phkb, Phldb2,
Phyh, Pi4k2b, Pik3r1, Pla2g4f, Plagl1, Platr13, Plekhg4, Plekho2, Plod2, Polr1h, Popdc3, Ppfibp1, Ppt1, Prdx1, Prdx2, Prdx6, Prkd3, Prkn, Prok1, Prps2, Prrc2c, Prrx1, Prune2, Psap, Psip1,
Psmb1, Ptch1, Pten, Ptgfrn, Ptma, Ptp4a2, Ptprf, Ptprq, Purb, Pvt1, Pwwp3b, Pxdn, Pygo1, Qars1, Rab10, Rab5a, Rac1, Rad18, Rad21, Rbm39, Rbx1, Rcor1, Rdh10, Retreg1, Rflnb,
Rigi, Rin2, Ripk2, Rln3, Rnf150, Rnf216, Rock2, Rpl22, Rpl4, Rpl8, Rpl9-ps4, Rps12-ps5, Rps15, Rps25, Rps26, Rps26-ps1, Rps27l, Rsrp1, Rtcb, Runx2os1, Ryr3, Sash1, Scaper, Scara5, Scn5a,
Scoc, Scrn1, Sdc2, Selenop, Sema3d, Sema3e, Sema3f, Sema5a, Senp2, Senp7, Serinc1, Serinc3, Serpina1e, Serpinb1a, Serpinb6b, Sesn3, Sf3b1, Sgcb, Sgcg, Sgk1, Sgsm1, Sh3d19, Shd, Shroom1, Siae,
Silc1, Six4, Skap1, Skp1, Slc10a7, Slc12a8, Slc16a9, Slc1a3, Slc25a27, Slc25a37, Slc30a4, Slc35f5, Slc38a2, Slc44a2, Slc44a5, Slc4a7, Slc75a1, Slc7a2, Slc8b1, Smc4, Smoc2, Smpd2, Smpdl3b, Snap91, Snapc3,
Snhg5, Snora34, Snord123, Snrpb2, Snrpe, Snx19, Sobp, Sod1, Sos1, Sparc, Spata31d1e, Spata4, Spn, Spock2, Spon2, Sppl2a, Sptan1, Srp72, Srpk1, Srrm2, Srrm3, Srsf5, St3gal4, St8sia2, Stard13,
Stmn1, Ston2, Stx17, Sulf2, Svil, Synpr, Tacr2, Tapbp, Tardbp, Tbc1d7, Tbrg1, Tcaf2, Tcf12, Tcf4, Tcf7, Tcim, Tef, Tenm3, Tesl1, Tgfb2, Thbs1, Tiam1, Tiam2, Timp2, Timp3,
Tinagl1, Tlr13, Tlr3, Tmem123, Tmem169, Tmem184c, Tmem274, Tmem62, Tmod2, Tmpo, Tmt1a, Tnrc6b, Togaram1, Top2a, Tpm1, Tpsab1, Traj16, Traj27, Traj4, Trav13-2, Tril, Trim14, Trim2, Trmt10c, Trp53inp1,
Trpm7, Tspan3, Tspan9, Tstd2, Ttbk2, Ttk, Txn1, Txndc16, Uba7, Ubb-ps, Ube2b, Ubn2, Ubr5, Ubxn2b, Ubxn4, Ugt1a6b, Usp46, Usp8, Vbp1, Vcp, Vim, Vps4b, Washc3, Wdr1, Wls,
Wnk1, Wnt10b, Xist, Xlr3c, Xrcc5, Ybx1-ps2, Ypel5, Ywhaz, Zbtb44, Zbtb8b, Zc3h14, Zcwpw1, Zdhhc21, Zfand6, Zfas1, Zfc3h1, Zfp114, Zfp148, Zfp26, Zfp386, Zfp445, Zfp462, Zfp512, Zfp950, Zfp952,
Zfp981, Zkscan7, Zranb3, Zyg11b
